Gene set: Nova2 Brain - Cortex Knockout GSE69711
Species: Mus musculus
Database: Enrichr library RNA-Seq Disease Gene and Drug Signatures from GEO
Study: GSE69711
Set type: genes differentially expressed between conditions of a GEO RNA-seq study
Resource: http://www.ncbi.nlm.nih.gov/geo/

Up-regulated or higher (498):
Bub1, H4c6, Gm15772, H2bc22, Gtf2a1, Zfp974, H2bc27, Snrpg, Vrk1, Atp5mg, Mki67, 5830417I10Rik, Uqcr10, 1810009A15Rik, H2ac19, Ndufb3, Mthfd2, Top2a, Psma6, Acot1, Nicol1, Zdhhc4, Fus, Fau, Eef1akmt2,
Glul, Polr2k, Cd1d1, Hnrnpa1, Creb5, Rplp2, Stag3, Chac1, HIST1H2AP, Bloc1s2, Snrpe, Dlx6, Chmp5, Cenpf, Rps19, Mettl17, H2ac11, Ndufc1, Rps26, Eif1, Rnaset2a, Fabp5, Ptcd3, Rps7, H2az1,
Rpl36a, Micos13, Gm28438, Insm1, GM20388, Rps10, Ezr, Rps2-ps6, H3c11, Vim, Mrpl46, Arhgap11a, Gm10163, Gfus, Pomp, H2ac10, Rnf225, Ing4, Tomm7, Polr2j, Cox5b, Mrpl33, Rpl32, Golm1, Sox1,
Igfbpl1, Sema5b, Gm10146, Rps4x, Smdt1, Rps15, H4c8, Net1, Brd8, Ckap2l, H4c16, Mid1, Grcc10, Gpbp1l1, Txnip, Lrrcc1, Epha3, H2ac13, H2bc8, Ndufa7, Magoh, Supt4a, Rpl22, Atp5mj, Gm10182,
Igfbp3, Lhx8, Psph, Csnk2a1, Cox7a2, Tpt1, Myl6, Ccnd2, Mertk, Pabpn1, Cetn3, Emp1, Rpl10a, Ndufs6, Gm10709, Atp5f1e, Ebpl, Rpl41, Psmg4, Rpl8, H2bc24, Eif4a2, Hes7, Zbtb16, Lox,
Rbm8a, Ndufb4, Rps13, Celsr1, Zfp811, H3c10, Pbk, AW551984, H3c4, Gm10177, Itgb3bp, Cfap210, Commd3, Rps18-ps3, Uba52, Rps21, Unc5d, Gm10275, Dusp4, Rab34, Veph1, Gpcpd1, Atp5if1, Rpl24, H2ac7,
Paip2, Ndufc2, Rps27a, Rps24, Ccdc141, Gm21596, Gm4353, Hmgn1, H2bc11, Hltf, Rps15a, H2ac25, Ak2, Ubb-ps, H3c15, H1f5, Atp6v1g1, Uba52rt, Depdc1a, Adgrv1, Hbb-bs, Rps20, Crebrf, Tmem68, Dcc,
H3c6, Rps28, Ppia, H1f4, Myt1, Gm7666, Uimc1, H1f3, Rpl17, Slc12a2, Zfp799, Gm4322, Tmem230, Zfp386, Cdca7, Actr3-ps, Erdr1x, Sem1, H3c2, Abcb8, Gm45140, Tardbp, Nanp, Dynlt1b, Taf1b,
Zfp101, Tdp2, Hax1, Tmem256, Cox7b, H1f2, Ndufa5, Ss18l2, Gm6969, Zfp607a, Adh5, Hmgb2, Gm28635, Rbm3, Rps16, Ngrn, H3c7, Gm20716, Mis18bp1, Gli3, Rpl14, H4c12, Grip2, H4c1, Uty,
Mrnip, Uqcrh, Ssr4, Slirp, Rwdd3, Pgd, Abcb1a, Wsb1, Dynlt1f, H1f0, Rpl18a, Tmsb4x, Tmem181b-ps, Rpl11, Gm28661, Mthfd1l, Dhfr, Cep290, Aurkaip1, Psmb2, H3c13, Skp1, Ndufv3, H2bc7, Rpsa,
Zfhx4, H3c3, Tpm3-rs7, Rpl23, Spag5, Cirbp, Nsg2, Iars1, 4833420G17Rik, H3f3b, Ankrd16, Aqp7, Apex1, Zic4, Rpl28, Dhx9, Smc4, Rpl30, Bola2, Zic1, Lmnb1, 2810025M15Rik, Ncoa4-ps, Trappc3, Prdx2,
Chchd2, Timm8b, RP24-560O24, Upf3b, Sec61g, Rpl35a-ps2, Rpl35a-ps3, Rpl35a-ps6, Rpl35a-ps4, Atp5me, Frg1, Abcg2, 2610008E11Rik, Rpl36, Rps8, Rps18-ps5, Rps7-ps3, Srp14, Sf3b6, H4c4, Ccnl2, Nrde2, Armcx5, Clk4, Parp2, Nsmce1, Fam13a, Rpl37,
Palmd, Dctn3, Hnrnpa3, Hbp1, Gm8797, Erhrt-ps, Rpl39, Eif3k, Gm9443, Eif2s2, H2bc6, Eif4g2, Ppihl, Naca, Tmem258, Gm28437, TAZ, Zfp68, Rpl3-ps1, H2bc15, Pagr1a, Gm10175, Rbis, Cops9, Cep70,
Btf3l4, Rsph3b, Rpl34-ps1, Pus3, Rps14, Eif4a1, Ndufa12-ps, Atraid, Rpl13, H2bc18, Tmem128, Selenop, Rpa3, Aspm, Rps2, Rps11, Uqcrb, Cox7c, Dynlt1a, Sumo1, Ccdc107, Pdcd5, Serpini1, Srsf3-ps, Xrcc5,
Serf2, Fstl1, H2ac20, Zfas1, Gm21742, Gm8186, Tma7, Hba-a1, Tars1, Cpne1, Coxfa4, Ndufa2, Rpl7a, Rps25, Tmsb10, Rpl7, Ndufa13, Npm1, Tmem181a, Bloc1s1, Rpl38, Rpl35, Rpl36al, Rpl15, Ctla2a,
Nsa2, H1f1, Gm10243, Ofd1, H2ac18, 1700030K09Rik, Prpf39, Apex2, Prdm16, H2bc14, Cebpg, Eif2s3y, H2bc9, Kcnn2, Rpl27a, Clk1, Gm3604, Tcim, H3c8, Smndc1, Foxg1, Rpl10, Rps12-ps3, Cwc15, Ccdc14,
Rps9, Tbc1d23, Erlec1, Rpl35rt, Zfp955a, Rpl37a, mt-Atp8, H4c18, Tdg-ps2, Zfp867, H2ac15, Hif3a, Mif, Rps27, Rps5, Rplp1, GM13225, Trp53inp1, H2bc3, Gm4724, Rps23, Bcat1, Cox6c, Snrpd1, H2ac22,
Smim18, Ints6l, Cep55, Tgm2, Tomm5, Snrpb2, Slc25a14, Haghl, Zbtb20, Eomes, Zfp810, Heg1, Pfdn6, Rnf227, H4c11, Cdon, Mcts1, Rps3a1, Rps3, Eef1g, Ndufa6, Gm7336, Hmgn3, Gm9923,
Rps29, H2ac6, Nnat, Tceal9, Rpl9, Rpl13a, Scg5, Slc15a2, Nfib, Cars1, Gm14410, H2ac8, Cdkn1b, Syne2, Pfdn5, Rpl18, GM21860, Rps17, Ncapd2, Tbca, Rpl22l1, Mtbp, Gm21748, Phgdh, Aldh18a1,
Med4, Rasgef1b, Cox6b1, Rps2-ps10, Pam16, Lsm3, Gsap, Rpl23a, 1700048O20Rik, Anapc13, Lrif1, mt-Co3, Atp5mf, Rpl27-ps3, Ndufa3, Notch2, Ahcyl, Nudt19, Atp5mk, Rpl31, Mrps21

Down-regulated or lower (496):
Bltp1, 5031439G07Rik, 9330159F19Rik, Aak1, Abhd2, Abi2, Ablim1, AC149090, Acaca, Acat2, Acly, Actb, Actg1, Actr1a, Actr3, Adcy1, Add1, Add2, Adgrb3, Adgrl1, Adgrl2, Adgrl3, Afdn, Agap1, Agrn,
Agtpbp1, Akap11, Akap6, Akap9, Akt3, Alcam, Ank2, Ank3, Ankrd12, Ap2b1, Ap2m1, Apc, Apc2, Aplp1, Appl1, Arhgap35, Arhgef12, Arpp21, Atcay, Atp1a2, Atp2a2, Atp2b1, Atp2b2, Atp5f1a, Atp5f1b,
Atp8a1, Atp9a, Atrn, Atrx, Atxn7l3b, Azin1, Basp1, Bcl11b, Birc6, Bmpr2, Bpnt2, Bsg, C77370, Cacna1b, Cacna1c, Cacna1e, Cadm2, Calm1, Calm2, Calm3, Caln1, Calr, Camk2b, Camk4, Camkv,
Camsap1, Camsap2, Cand1, Canx, Caprin1, Cask, Cbx5, Ccdc88a, Ccni, Ccser2, Cd24a, Cdc42bpa, Cdh2, Cdk5r1, Celf2, Cep170, Cfl1, Chd3, Chl1, Ckb, Clasp2, Clip2, Clstn1, Cltc, Cntn1,
Cpe, Cplx2, Cpsf6, Crmp1, Csde1, Csnk1a1, Csrnp3, Ctnnb1, Cul3, Cxadr, Cyfip2, Cyp51, Cyria, Nopchap1, D430019H16Rik, D430041D05Rik, Dcaf7, Dclk1, Dcx, Ddx17, Dlg2, Dlgap1, Dmxl2, Dnajc5, Dock3,
Dock9, Dpysl2, Dpysl3, Dpysl5, Dst, Dync1h1, Eef1a1, Eef2, Eif4g1, Eif4h, Eif5, Elavl3, Enah, Enc1, Epb41l1, Epha4, Epha5, Erc1, Etnk1, Fam171b, Fasn, Fat1, Fat3, Fat4, Fdft1,
Fdps, Fgd4, Flna, Fnbp1l, Foxp1, Frmd4a, Fry, Ftl1, Fubp1, Fut9, Gabbr1, Gabrb3, Gas7, Gdi1, Gls, Glud1, Csnk2a1-ps3, Gm10123, GM10717, GM10718, GM10719, GM10720, GM10721, GM10722, GM10800,
GM10801, GM11168, Gm15459, Hectd4, Gm17131, Gm17132, Mtrnr2l7, Gm21092, GM21738, GM21897, Gm37515, Gm42669, Gm42785, Gm42927, Gm4366, Gm45038, Gnal, Gnas, Gnb1, Gng2, Gpm6a, Gpm6b, Gprasp1, Gprin1, Gria1,
Grin2b, Grm5, Gsk3b, Gucy1a1, H3f3a, Hdgfl3, Hectd1, Hecw1, Herc1, Herc2, Hif1a, Hivep2, Hmgcr, Hmgcs1, Hnrnpab, Hnrnpk, Hnrnpu, Hsp90aa1, Hsp90ab1, Hspa4, Hspa5, Hspa8, Huwe1, Ice1, Idh1,
Ids, Itsn1, Ivns1abp, Jmjd1c, Kalrn, Kcnq2, Kctd12, Kidins220, Kif1a, Kif1b, Kif21b, Kif3c, Kif5a, Kif5b, Kif5c, Kifap3, Klc1, Klhl23, Klhl7, Kmt2c, Kpnb1, Krit1, L1cam, Lin7c, Lrp1,
Lrp1b, Lrrc58, Lrrc7, Lsamp, Macf1, Maged1, Map1b, Map2, Map4, Map4k4, Map6, Mapk1, Mapre1, Mapre2, Mapt, Marcksl1, Matr3, Mcf2l, Mdn1, Mef2a, Mef2c, Megf9, Mib1, Morf4l1, Mpped1,
Mprip, mt-Atp6, mt-Co1, mt-Co2, mt-Cytb, mt-Nd2, mt-Nd3, mt-Nd4, mt-Nd5, Mtcl3, Mtpn, Mturn, Mycbp2, Myh10, Myo5a, Myo9a, Nav1, Nav3, Nbea, Ncam1, Ncan, Nckap1, Ncoa1, Ncoa4, Ncor1,
Ndrg4, Nedd4, Nell2, Neo1, Neto2, Nf1, Nisch, Nktr, Noct, Nova1, Nrcam, Nrep, Nrxn1, Nsd1, Nsd2, Nsg1, Ntrk2, Ntrk3, Nucks1, Opcml, Osbpl8, Pafah1b1, Pank3, Pbx1, Pcdh10,
Pcdh7, Pcdh9, Pclo, Pde10a, Pebp1, Pfkp, Pgm2l1, Pgrmc1, Phf14, Pign, Pik3r1, Pikfyve, Pkia, Pkm, Plxna1, Plxna2, Plxna4, Podxl2, Ppp1r9a, Ppp1r9b, Ppp2ca, Ppp2r1a, Ppp2r2c, Ppp3ca, Ppp3cb,
Prkacb, Prkce, Prrc2b, Psap, Psd3, Pten, Ptn, Ptprd, Ptprk, Ptprs, Ptprt, Ptprz1, Rab10, Rab11fip4, Rab6a, Rabep1, Ralgps2, Ranbp2, Rbfox2, Rc3h2, Reep1, Reep5, Reln, Rev3l, Ro60,
Robo2, Rpl3, Rps2-ps13, Rtn1, Rtn4, Rufy3, Satb2, Sbf2, Sbk1, Scd2, Scn2a, Scrn1, Sdc3, Serbp1, Serinc1, Setd2, Sh3glb1, Sik2, Slc1a2, Slc38a6, Slc7a11, Slc8a1, Smarca4, Smarcc2, Smg1,
Snn, Son, Sort1, Sox11, Sox4, Sparcl1, Spast, Spin1, Spock2, Sptan1, Sptbn1, Sptbn2, Sqle, Srrm2, Srsf1, Srsf2, St6gal2, Stmn1, Stmn2, Stmn3, Stox2, Strbp, Syncrip, Syp, Syt4,
Tanc2, Taok1, Tbc1d16, Tcaf1, Tcf20, Tcf4, Tenm1, Tenm2, Tenm3, Thra, Tm9sf3, Tmcc1, Tmem178b, Tmem72, Tmod2, Tnik, Tnks, Tnks2, Top2b, Tpm3, Tpr, Trank1, Trim2, Trim28, Trim35,
Trim67, Trio, Trp53bp1, Tsc22d1, Ttc3, Ttr, Tub, Tuba1a, Tuba1b, Tubb5, Tubb2a, Tubb3, Tulp4, Uba1, Ubb, Ubc, Ube2d3, Ube3a, Ubr4, Ubr5, Uchl1, Ulk2, Unc13a, Usp22, Usp34,
Usp9x, Vcan, Vcp, Vezt, Vps13d, Vps35, Wdfy3, Xpr1, Ybx1, Ywhag, Ywhah, Ywhaq, Ywhaz, Zbtb18, Zc3h7b, Zcchc14, Zeb2, Zfp451, Zfp704, Zfp638, Zyg11b
